Liver-Expressed Including Lincrnas Infusion GSE66008 2
Mus musculus, Enrichr library RNAseq Automatic GEO Signatures Mouse

Study: GSE66008
Set type: genes differentially expressed between conditions of a GEO RNA-seq study

Up-regulated or higher (250):
Zfp292, Lrp4, Gsta4, Rbm33, Gstt2, Narf, Slc16a12, Trim24, Ndrg2, Adgrl2, Abcc4, Odc1, Cds2, Kif21a, Acap2, Gas6, Rida, Sh3yl1, Mmp19, Abcc2, Idh2, Cept1, Zfp707, Kng2, Srgap2,
Ankrd13a, Upp2, Cth, Mt2, Nfib, Slc17a2, Rab30, Igfbp5, Bltp3b, Serpina6, Ahctf1, Zfand5, Shmt1, Ypel3, Ptprj, Pitpnm2, Hnrnpd, Creg1, Rwdd3, Afmid, Rfx5, Tm7sf3, Itih2, BC025446, Slc8b1,
Ugt1a9, Zfp395, Btg1, BC005537, Marf1, Irf1, Ttpa, C3, Tmem72, Abhd2, Fmo1, D130043K22Rik, Fth1, Gsta3, Vps13d, Ugt2a3, Ahcyl, Wsb1, Manea, Acot4, Samd8, Klb, Gdap2, Nqo2, Lrrc24,
Trim6, Mapk15, Abcc3, Ypel2, Hadh, Prlr, Dsg2, Fzd4, Wrnip1, Mt1, Ces1c, Akap8l, Slc1a2, Usp40, Srsf5, Itgb5, Por, Trf, St3gal5, Sema4a, RP23-234F23.1, Nqo1, Cux2, Nr1i3, Ankrd24,
Gabarapl1, Smoc1, Papss2, Fut8, Anxa6, Acsm1, Arl5a, Ccdc141, Ces1d, Gm15375, Kyat1, Fdft1, Slc29a1, Ftl1, Lratd2, Bnip3, Slc16a7, Fmo2, Ccl9, Dsp, Dcaf6, Cdc14b, Mmd, Itga6, Cab39l,
Mbl2, Cd9, Tmem53, Arrdc4, Mat1a, Echdc3, Slc16a5, Ptp4a1, Fam169b, Nnt, Abca8b, Grn, Fgl1, Acot1, Cyp2c23, Gbp7, Tdp2, Dclk3, Fnip1, Cyp4a31, Selenop, Pgap1, Ptbp3, Acot3, Esr1,
Cyp4a32, Zc3h14, Slc6a6, N4bp2l1, Cyp2c54, Tsc1, Marchf6, Zfp704, Akr1c19, Btd, Smurf2, Pcsk5, Rab43, Cisd1, Cbr1, Dock8, Timd2, Asl, Agtr1a, Mindy2, Nfia, Cxcl12, Sidt2, Gch1, Taok3,
Nt5e, Nrn1, Camkk2, Ski, Spin1, Sall1, Mgst3, Igfals, Cpeb4, Gm15746, Mtus1, Tk1, Ces1b, Cmbl, Wdr81, Slc6a13, Tm6sf2, Cyp3a59, Ipmk, Myo5b, Susd1, Retreg1, Cyp4a10, Adh1, Gstt3,
Rcor3, Hnrnpdl, AU022252, Crot, Sdc2, Ptpn9, Acy1, Maob, Fkbp5, Dapk1, 9030619P08Rik, Tmem37, Cwf19l1, Slc6a9, Irf2bp2, Ugt3a1, Homer2, Sdc1, Nipal1, Acnat2, Ctsc, Crp, Cables1, Map3k1, Zfp385b,
Hacl1, Glt1d1, Abcd2, Zfp516, Sp3, Setd4, Fnip2, Htatip2, Ehhadh, Crls1, Prkacb, Trim80, Colec12, Mia3, Dixdc1, Cers6, Ablim1, A1bg, Gypc, Fmo4, Bche, Mpc2, BC089597, Cd1d1, Qdpr

Down-regulated or lower (250):
1810055G02Rik, 2510002D24Rik, Aadat, Aarsd1, Abcb10, Abcg2, Abhd5, Abi3, Acmsd, Acsl4, Acsm3, Actb, Adarb2, Adh4, Adh6-ps1, Agpat2, Agxt2, Ahcyl2, Akirin1, Akr1e1, Alg2, Amacr, Amd1, Ang, Aox3,
Apoa1, Arf4, Arl6ip1, Atp9a, Bag3, Banp, Bcl6, Bhmt, Bok, C2cd2l, C6, C8a, C8b, Cacul1, Cad, Camsap1, Carmil1, Cd4, Cdk5rap3, Ces2c, Ces3a, Ces4a, Chrna2, Cmtm6, Col27a1,
Comt, Coq10b, Coq5, Cpsf4l, Cspg5, Scp2, Ctps1, Cyp1a2, Cyp21a1, Cyp26a1, Cyp2c53-ps, Cyp2c67, Cyp2d9, Cyp2u1, Cyp4a12a, Cyp4v3, Cyp7b1, Ddx21, Dhx33, Dipk2a, Dnajb9, Dnajc2, Dynll1, Egfr, Elovl3,
Enpp4, Etnk1, Fam47e, Fam53a, Fem1a, Fgd3, Fh1, Ficd, Fmn2, Ftsj3, G0s2, Gabrq, Gde1, Gfer, Gfra1, Gm10039, Gm10053, Gm6166, Gmppb, Golt1b, Gosr2, Gpd2, Grb10, Gse1, Gtpbp4,
H2ax, H6pd, Hao1, Hc, Herpud1, Hes6, Hp, Hsd3b2, Hsd3b5, Hspa1a, Hspa1b, Hspa5, Hspa8, Hsph1, Hyou1, Inhbe, Insc, Kbtbd8, Kdelr2, Keg1, Lama3, Larp4, Ldah, Lrg1, Lrrc59,
Mak16, Mal2, Manf, Gck, Map7d1, Max, Mcm10, Mfap1a, Mindy3, Mis12, Mlec, Mmp15, Mphosph10, Mup-ps19, Mybbp1a, Nat8f5, Ndufaf4, Nek6, Nhp2, Nktr, Nol9, Nolc1, Nop16, Nop2, Nop56,
Nsd3, Nudt7, Nup62, Obp2a, P4ha1, Pde12, Pdhx, Per2, Pfkfb3, Pglyrp2, Pgm3, Pitx3, Plekha8, Plin4, Pnpla7, Polr1b, Ppan, Ppid, Ppp1r10, Ppp4r2, Ppp4r3a, Pprc1, Preb, Prmt2ip, Prpf38b,
Prpf6, Pxmp4, Rbbp4, Rbm10, Rbm14, Rbm15b, Rbm42, Rhbdf1, Rassf4, Rpl12, Rrp12, Rrs1, Rsad1, Rtp3, Saa4, Scara5, Sec13, Sec24c, Sec61g, Serpina12, Serpina3c, Serpina3k, Serpina4-ps1, Serpina5, Serpina7,
Serpina9, Slc20a1, Slc22a7, Slc35b1, Slc39a7, Slc49a4, Snip1, Snrnp25, Snx22, Snx29, Srprb, Srsf7, Stbd1, Steap4, Syvn1, Tank, Tcaim, Tedc2, Thoc5, Ticam1, Timeless, Timm9, Tmem214, Tmem248, Tnfaip8l1,
Top1, Tra2b, Trip4, Trmt10c, Trmt61a, Trp53inp2, Tsku, Ttc39c, Ttpal, Txlna, Txndc11, Uba5, Ube2g2, Ubfd1, Ugt1a6b, Ugt2b38, Upf1, Vma12, Wfs1, Xbp1, Zfp141, Zfp592, Zfpm1, Zkscan3, Zmynd19
